# 18β-Glycyrrhetinic acid_HEC-1-A

Organism: Homo sapiens
Source: Harmonizome dataset Tahoe Therapeutics Tahoe 100M Perturbation Atlas
Set type: drug perturbation
Association: gene-drug perturbation associations by differential expression of gene following drug perturbation
Measurement: gene expression by RNA-seq

18β-Glycyrrhetinic acid perturbation in HEC-1-A cell line (Tahoe Therapeutics)

Increased expression (100):
- HSP90AA1 (heat shock protein 90 alpha family class A member 1)
- MT2A (metallothionein 2A)
- LDHA (lactate dehydrogenase A)
- ZBTB20 (zinc finger and BTB domain containing 20)
- MACC1 (MET transcriptional regulator MACC1)
- ALCAM (activated leukocyte cell adhesion molecule)
- RPL9 (ribosomal protein L9)
- RPS3 (ribosomal protein S3)
- PSD3 (pleckstrin and Sec7 domain containing 3)
- ITGB8 (integrin subunit beta 8)
- YWHAB (tyrosine 3-monooxygenase/tryptophan 5-monooxygenase activation protein beta)
- LAMA4 (laminin subunit alpha 4)
- RPS12 (ribosomal protein S12)
- ENO2 (enolase 2)
- TPI1 (triosephosphate isomerase 1)
- RHEX (regulator of hemoglobinization and erythroid cell expansion)
- ENO1 (enolase 1)
- TUBB4B (tubulin beta 4B class IVb)
- PDE4D (phosphodiesterase 4D)
- GAPDH (glyceraldehyde-3-phosphate dehydrogenase)
- CALM1 (calmodulin 1)
- CLDN4 (claudin 4)
- B2M (beta-2-microglobulin)
- DSTN (destrin, actin depolymerizing factor)
- STAU2 (staufen double-stranded RNA binding protein 2)
- RPS17 (ribosomal protein S17)
- TES (testin LIM domain protein)
- DIAPH3 (diaphanous related formin 3)
- CBX3 (chromobox 3)
- MYADM (myeloid associated differentiation marker)
- ITGA2 (integrin subunit alpha 2)
- MBNL1 (muscleblind like splicing regulator 1)
- SYNE2 (spectrin repeat containing nuclear envelope protein 2)
- HMGA2 (high mobility group AT-hook 2)
- HMGA1 (high mobility group AT-hook 1)
- TPT1 (tumor protein, translationally-controlled 1)
- NUCKS1 (nuclear casein kinase and cyclin dependent kinase substrate 1)
- BBX (BBX high mobility group box domain containing)
- PLAUR (plasminogen activator, urokinase receptor)
- SMC4 (structural maintenance of chromosomes 4)
- CD55 (CD55 molecule (Cromer blood group))
- RPL30 (ribosomal protein L30)
- RPL37A (ribosomal protein L37a)
- CCDC138 (coiled-coil domain containing 138)
- TBC1D8 (TBC1 domain family member 8)
- DOCK5 (dedicator of cytokinesis 5)
- MBD5 (methyl-CpG binding domain protein 5)
- TJP1 (tight junction protein 1)
- ITGA6 (integrin subunit alpha 6)
- POTEF (POTE ankyrin domain family member F)
- TRA2B (transformer 2 beta homolog)
- ZFP36L1 (ZFP36 like 1 zinc finger CCCH-type)
- TUBA1B (tubulin alpha 1b)
- DCBLD2 (discoidin, CUB and LCCL domain containing 2)
- LRRFIP1 (LRR binding FLII interacting protein 1)
- SLC38A2 (solute carrier family 38 member 2)
- NDUFAF2 (NADH:ubiquinone oxidoreductase complex assembly factor 2)
- NSRP1 (nuclear speckle splicing regulatory protein 1)
- MMS22L (MMS22 like, DNA repair protein)
- MACROD2 (mono-ADP ribosylhydrolase 2)
- PERP (p53 apoptosis effector related to PMP22)
- MAML2 (mastermind like transcriptional coactivator 2)
- RPS13 (ribosomal protein S13)
- ITGAV (integrin subunit alpha V)
- TOP2A (DNA topoisomerase II alpha)
- NFIB (nuclear factor I B)
- CDC42BPA (CDC42 binding protein kinase alpha)
- PTPRK (protein tyrosine phosphatase receptor type K)
- NR6A1 (nuclear receptor subfamily 6 group A member 1)
- TMEM87A (transmembrane protein 87A)
- NT5E (5'-nucleotidase ecto)
- SH3KBP1 (SH3 domain containing kinase binding protein 1)
- HERC4 (HECT and RLD domain containing E3 ubiquitin protein ligase 4)
- CSNK1A1 (casein kinase 1 alpha 1)
- RBMS1 (RNA binding motif single stranded interacting protein 1)
- ZRANB3 (zinc finger RANBP2-type containing 3)
- COA1 (cytochrome c oxidase assembly factor 1)
- VMP1 (vacuole membrane protein 1)
- PLEKHA1 (pleckstrin homology domain containing A1)
- WEE1 (WEE1 G2 checkpoint kinase)
- SRSF5 (serine and arginine rich splicing factor 5)
- PTBP3 (polypyrimidine tract binding protein 3)
- THSD4 (thrombospondin type 1 domain containing 4)
- EGR1 (early growth response 1)
- RPL36AL (ribosomal protein L36a like)
- TMBIM6 (transmembrane BAX inhibitor motif containing 6)
- OXR1 (oxidation resistance 1)
- FBXL17 (F-box and leucine rich repeat protein 17)
- OFD1 (OFD1 centriole and centriolar satellite protein)
- DOCK4 (dedicator of cytokinesis 4)
- AXL (AXL receptor tyrosine kinase)
- CCDC91 (coiled-coil domain containing 91)
- ATXN1 (ataxin 1)
- RPL21 (ribosomal protein L21)
- IWS1 (interacts with SUPT6H, CTD assembly factor 1)
- UACA (uveal autoantigen with coiled-coil domains and ankyrin repeats)
- TINAGL1 (tubulointerstitial nephritis antigen like 1)
- SGMS2 (sphingomyelin synthase 2)
- ADAM10 (ADAM metallopeptidase domain 10)
- ETV6 (ETS variant transcription factor 6)

Decreased expression (100):
HSPA5, AHNAK, HSP90B1, ACTG1, MYH9, APP, IGFBP3, PRELID2, H1-0, RPS6, CANX, TMSB4X, HNRNPU, FLNA, HSP90AB1, ZNF292, TRIO, KMT2E, TBL1XR1, RPLP1, MATR3, ERRFI1, YWHAE, PLEC, DYNC1H1,
FNDC3B, SEPTIN7, OGA, PPP2R2A, MAP4, GOLGA4, YBX1, KRT7, AP2B1, HNRNPA2B1, ANXA2, SPTBN1, RLF, MACF1, FTH1, FLNB, SET, BHLHE40, LCORL, PRRC2B, PPP1R15A, SPTAN1, NUFIP2, HELZ, EEF2,
UBE2E2, CTNNB1, EIF4A2, SPAG9, USP9X, RPL23, LMAN1, GNB1, FHIP1A, RPS19, TAF1D, TAF15, RPL14, HMGB1, AFF4, PDIA3, RPL34, LAMB3, SIPA1L3, HSPD1, KDM3A, LOC112694756, HSPA8, ITGB1, MEF2A,
FBXO11, PKM, CLIP2, ITGA3, RPL35A, PAN3, NPM1, P4HB, RSRC2, SMAD3, RPS2, ERO1A, KDM4B, RPS20, PUM1, RYBP, EIF4H, FXR1, BDP1, FBXL2, SQSTM1, CALR, POLR2A, UGCG, MED13
